# iopamidol-7189

Organism: Homo sapiens
Source: Harmonizome dataset CMAP Signatures of Differentially Expressed Genes for Small Molecules
Set type: small molecule perturbation
Association: gene-small molecule associations by differential expression of gene following small molecule perturbation
Measurement: gene expression by microarray

Increased expression (99):
- CD46 (CD46 molecule)
- EGR3 (early growth response 3)
- TGFA (transforming growth factor alpha)
- RABGAP1 (RAB GTPase activating protein 1)
- MAN1A1 (mannosidase alpha class 1A member 1)
- PTPN12 (protein tyrosine phosphatase non-receptor type 12)
- CSNK1A1 (casein kinase 1 alpha 1)
- NPL (N-acetylneuraminate pyruvate lyase)
- MAPK7 (mitogen-activated protein kinase 7)
- CPD (carboxypeptidase D)
- DENND4A (DENN domain containing 4A)
- AKR1C2 (aldo-keto reductase family 1 member C2)
- OGFOD2 (2-oxoglutarate and iron dependent oxygenase domain containing 2)
- APOC1 (apolipoprotein C1)
- PLK4 (polo like kinase 4)
- LOC642236
- MBNL2 (muscleblind like splicing regulator 2)
- GON4L (gon-4 like)
- NEK2 (NIMA related kinase 2)
- SCAMP1 (secretory carrier membrane protein 1)
- IL21 (interleukin 21)
- SLC35A2 (solute carrier family 35 member A2)
- DGKE (diacylglycerol kinase epsilon)
- ATP2B4 (ATPase plasma membrane Ca2+ transporting 4)
- SEC22B (SEC22 homolog B, vesicle trafficking protein)
- COPA (coat protein complex I subunit alpha)
- WRN (WRN RecQ like helicase)
- ESR1 (estrogen receptor 1)
- OTUB1 (OTU deubiquitinase, ubiquitin aldehyde binding 1)
- DGKG (diacylglycerol kinase gamma)
- RNF6 (ring finger protein 6)
- WSB1 (WD repeat and SOCS box containing 1)
- TNFRSF10B (TNF receptor superfamily member 10b)
- TMEM63A (transmembrane protein 63A)
- LYPD1 (LY6/PLAUR domain containing 1)
- DLG1 (discs large MAGUK scaffold protein 1)
- GLRX (glutaredoxin)
- EXOC5 (exocyst complex component 5)
- MLF1 (myeloid leukemia factor 1)
- RRP12 (ribosomal RNA processing 12 homolog)
- MBTPS2 (membrane bound transcription factor peptidase, site 2)
- AKAP12 (A-kinase anchoring protein 12)
- TMEM38B (transmembrane protein 38B)
- STAG3L4 (STAG3 cohesin complex component like 4 (pseudogene))
- MDM4 (MDM4 regulator of p53)
- RCAN1 (regulator of calcineurin 1)
- MAPK8 (mitogen-activated protein kinase 8)
- GID4 (GID complex subunit 4 homolog)
- PER3 (period circadian regulator 3)
- QKI (QKI, KH domain containing RNA binding)
- CRKL (CRK like proto-oncogene, adaptor protein)
- C10orf88 (chromosome 10 open reading frame 88)
- STX16 (syntaxin 16)
- GNA13 (G protein subunit alpha 13)
- GLYR1 (glyoxylate reductase 1 homolog)
- CDK2 (cyclin dependent kinase 2)
- CLDN1 (claudin 1)
- RHOQ (ras homolog family member Q)
- TSFM (Ts translation elongation factor, mitochondrial)
- ELSPBP1 (epididymal sperm binding protein 1)
- KRT17 (keratin 17)
- MAGEH1 (MAGE family member H1)
- SUV39H2 (SUV39H2 histone lysine methyltransferase)
- LZTFL1 (leucine zipper transcription factor like 1)
- MCC (MCC regulator of Wnt signaling pathway)
- NEAT1 (nuclear paraspeckle assembly transcript 1)
- RPL23AP32 (ribosomal protein L23a pseudogene 32)
- CYLD (CYLD lysine 63 deubiquitinase)
- MANEA (mannosidase endo-alpha)
- PPP2R3A (protein phosphatase 2 regulatory subunit B''alpha)
- HIP1 (huntingtin interacting protein 1)
- SOX9 (SRY-box transcription factor 9)
- CAPG (capping actin protein, gelsolin like)
- HNRNPH1 (heterogeneous nuclear ribonucleoprotein H1)
- HMGCS1 (3-hydroxy-3-methylglutaryl-CoA synthase 1)
- ITM2B (integral membrane protein 2B)
- NFE2L3 (NFE2 like bZIP transcription factor 3)
- IFT122 (intraflagellar transport 122)
- SKIL (SKI like proto-oncogene)
- VAMP1 (vesicle associated membrane protein 1)
- EEA1 (early endosome antigen 1)
- ADAM10 (ADAM metallopeptidase domain 10)
- RWDD3 (RWD domain containing 3)
- RAB29 (RAB29, member RAS oncogene family)
- LSM5 (LSM5 homolog, U6 small nuclear RNA and mRNA degradation associated)
- EMC1 (ER membrane protein complex subunit 1)
- DNAJB4 (DnaJ heat shock protein family (Hsp40) member B4)
- HSP90B1 (heat shock protein 90 beta family member 1)
- NIPAL2 (NIPA like domain containing 2)
- BCOR (BCL6 corepressor)
- AVL9 (AVL9 cell migration associated)
- PTBP3 (polypyrimidine tract binding protein 3)
- PPIL2 (peptidylprolyl isomerase like 2)
- HERC4 (HECT and RLD domain containing E3 ubiquitin protein ligase 4)
- ZDHHC17 (zDHHC palmitoyltransferase 17)
- ZNF652 (zinc finger protein 652)
- MBD3 (methyl-CpG binding domain protein 3)
- RAB28 (RAB28, member RAS oncogene family)
- MCM3AP (minichromosome maintenance complex component 3 associated protein)

Decreased expression (98):
- ADGRE5 (adhesion G protein-coupled receptor E5)
- ALS2CL (ALS2 C-terminal like)
- AMT (aminomethyltransferase)
- AP1B1 (adaptor related protein complex 1 subunit beta 1)
- ATF3 (activating transcription factor 3)
- BATF (basic leucine zipper ATF-like transcription factor)
- BBC3 (BCL2 binding component 3)
- C14orf132 (chromosome 14 open reading frame 132)
- CCDC9 (coiled-coil domain containing 9)
- CEBPA (CCAAT enhancer binding protein alpha)
- CENPT (centromere protein T)
- CEP85 (centrosomal protein 85)
- CEP97 (centrosomal protein 97)
- CHKB (choline kinase beta)
- CHST12 (carbohydrate sulfotransferase 12)
- CHST8 (carbohydrate sulfotransferase 8)
- CIC (capicua transcriptional repressor)
- CISH (cytokine inducible SH2 containing protein)
- CLSPN (claspin)
- CYP1A1 (cytochrome P450 family 1 subfamily A member 1)
- CYP26A1 (cytochrome P450 family 26 subfamily A member 1)
- DAPP1 (dual adaptor of phosphotyrosine and 3-phosphoinositides 1)
- DGAT1 (diacylglycerol O-acyltransferase 1)
- DSPP (dentin sialophosphoprotein)
- DZANK1 (double zinc ribbon and ankyrin repeat domains 1)
- EPHA2 (EPH receptor A2)
- ERN2 (endoplasmic reticulum to nucleus signaling 2)
- EVPL (envoplakin)
- FAM53B (family with sequence similarity 53 member B)
- GAB2 (GRB2 associated binding protein 2)
- GABRA2 (gamma-aminobutyric acid type A receptor subunit alpha2)
- GUCY1B2 (guanylate cyclase 1 soluble subunit beta 2 (pseudogene))
- H2BC17 (H2B clustered histone 17)
- H3C2 (H3 clustered histone 2)
- HINFP (histone H4 transcription factor)
- HLA-DRB1 (major histocompatibility complex, class II, DR beta 1)
- HLA-J (major histocompatibility complex, class I, J (pseudogene))
- IFT70A (intraflagellar transport 70A)
- INAVA (innate immunity activator)
- INF2 (inverted formin 2)
- IRF1 (interferon regulatory factor 1)
- IRX4 (iroquois homeobox 4)
- ITPKC (inositol-trisphosphate 3-kinase C)
- JMJD4 (jumonji domain containing 4)
- KCNF1 (potassium voltage-gated channel modifier subfamily F member 1)
- KIF3C (kinesin family member 3C)
- KRT31 (keratin 31)
- LHX1 (LIM homeobox 1)
- LYPLA2P1 (LYPLA2 pseudogene 1)
- MAFB (MAF bZIP transcription factor B)
- MAST3 (microtubule associated serine/threonine kinase 3)
- MED15 (mediator complex subunit 15)
- MED22 (mediator complex subunit 22)
- METTL25B (methyltransferase like 25B)
- MINDY3 (MINDY lysine 48 deubiquitinase 3)
- MTHFSD (methenyltetrahydrofolate synthetase domain containing)
- NECAB3 (N-terminal EF-hand calcium binding protein 3)
- P3H1 (prolyl 3-hydroxylase 1)
- PCSK1N (proprotein convertase subtilisin/kexin type 1 inhibitor)
- PDE12 (phosphodiesterase 12)
- PEX26 (peroxisomal biogenesis factor 26)
- PGPEP1 (pyroglutamyl-peptidase I)
- PIGZ (phosphatidylinositol glycan anchor biosynthesis class Z (Gwada blood group))
- PLD3 (phospholipase D family member 3)
- PLEKHO2 (pleckstrin homology domain containing O2)
- PSME3IP1 (proteasome activator subunit 3 interacting protein 1)
- PYCR3 (pyrroline-5-carboxylate reductase 3)
- QTRT1 (queuine tRNA-ribosyltransferase catalytic subunit 1)
- RAB3IL1 (RAB3A interacting protein like 1)
- RHPN1-AS1 (RHPN1 antisense RNA 1)
- RNF2 (ring finger protein 2)
- RPAP1 (RNA polymerase II associated protein 1)
- SCHIP1 (schwannomin interacting protein 1)
- SHB (SH2 domain containing adaptor protein B)
- SLC9A1 (solute carrier family 9 member A1)
- SMA4
- SOX12 (SRY-box transcription factor 12)
- SPTLC3 (serine palmitoyltransferase long chain base subunit 3)
- SUV39H1 (SUV39H1 histone lysine methyltransferase)
- SYT17 (synaptotagmin 17)
- TAP1 (transporter 1, ATP binding cassette subfamily B member)
- TICAM1 (TIR domain containing adaptor molecule 1)
- TLN1 (talin 1)
- TLR5 (toll like receptor 5)
- TMEM132A (transmembrane protein 132A)
- TOM1 (target of myb1 membrane trafficking protein)
- TRAF2 (TNF receptor associated factor 2)
- TRAPPC14 (trafficking protein particle complex subunit 14)
- TRIM66 (tripartite motif containing 66)
- TRIP10 (thyroid hormone receptor interactor 10)
- VASH1 (vasohibin 1)
- VGF (VGF nerve growth factor inducible)
- VPS9D1 (VPS9 domain containing 1)
- XRCC3 (X-ray repair cross complementing 3)
- ZBED1 (zinc finger BED-type containing 1)
- ZNF205 (zinc finger protein 205)
- ZNF574 (zinc finger protein 574)
- ZSCAN9 (zinc finger and SCAN domain containing 9)
